# Larotrectinib sulfate_RPMI-7951

Organism: Homo sapiens
Source: Harmonizome dataset Tahoe Therapeutics Tahoe 100M Perturbation Atlas
Set type: drug perturbation
Association: gene-drug perturbation associations by differential expression of gene following drug perturbation
Measurement: gene expression by RNA-seq

Larotrectinib sulfate perturbation in RPMI-7951 cell line (Tahoe Therapeutics)

Increased expression (100):
VIM, FN1, TIMP3, FNDC3B, NAV2, COL7A1, PGK1, TFPI2, HIF1A, SPTBN1, SOD2, ANTXR1, PLOD2, SPOCK1, HMGA2, KLF7, PALM2AKAP2, CD109, FMNL2, TGFBR1, FNIP1, PFKFB4, CENPF, ZBTB20, KCNMA1,
APOLD1, SIPA1L1, FLNA, AHNAK, RAD51B, MMP14, CANX, HNRNPA1, CLIP4, PPP1R15A, DIP2C, KYNU, COL4A2, MYH9, CTSB, TRIO, FLNB, PLIN2, KDM3A, PRKCSH, CTNNB1, HNRNPA2B1, SERINC1, TULP4, MLPH,
RFX8, SKAP2, IGFN1, ITGA5, BHLHE40, CD44, VCL, PCBP3, IFI44, SUMF1, RPL4, ATXN1, SLC14A2, FBXO32, TOP2A, SERPINE1, SYTL3, LRMDA, ENO2, DHRS3, HDAC9, CUX1, DYNC1H1, MKI67, RND3,
ITGA2, TMEM178B, DNER, FTH1, NCAM1, TNS3, DSCAM, SNAPC1, FHIT, ARL6IP1, ANXA2, OGA, LCORL, COL5A1, SQSTM1, CKAP2L, PTPRJ, ABCA1, DCBLD2, NAV1, DIAPH3, SERPINE2, CAVIN1, SMOX, FOXN3

Decreased expression (100):
- GAPDH (glyceraldehyde-3-phosphate dehydrogenase)
- SPARC (secreted protein acidic and cysteine rich)
- CXCL8 (C-X-C motif chemokine ligand 8)
- HSPA5 (heat shock protein family A (Hsp70) member 5)
- B2M (beta-2-microglobulin)
- POTEF (POTE ankyrin domain family member F)
- TENT5A (terminal nucleotidyltransferase 5A)
- STC1 (stanniocalcin 1)
- NDRG1 (N-myc downstream regulated 1)
- HSP90B1 (heat shock protein 90 beta family member 1)
- PDIA3 (protein disulfide isomerase family A member 3)
- IGFBP3 (insulin like growth factor binding protein 3)
- FRMD4A (FERM domain containing 4A)
- DLG1 (discs large MAGUK scaffold protein 1)
- EGR1 (early growth response 1)
- ZEB1 (zinc finger E-box binding homeobox 1)
- GOLGA4 (golgin A4)
- PSD3 (pleckstrin and Sec7 domain containing 3)
- COL1A1 (collagen type I alpha 1 chain)
- MEF2A (myocyte enhancer factor 2A)
- HLA-B (major histocompatibility complex, class I, B)
- ITGB1 (integrin subunit beta 1)
- SEC24A (SEC24 homolog A, COPII component)
- CADM1 (cell adhesion molecule 1)
- KMT2E (lysine methyltransferase 2E (inactive))
- NOP58 (NOP58 ribonucleoprotein)
- RBM39 (RNA binding motif protein 39)
- TMSB10 (thymosin beta 10)
- HM13 (histocompatibility minor 13)
- RAB7A (RAB7A, member RAS oncogene family)
- MT2A (metallothionein 2A)
- P4HB (prolyl 4-hydroxylase subunit beta)
- FOSL1 (FOS like 1, AP-1 transcription factor subunit)
- ECE1 (endothelin converting enzyme 1)
- P4HA1 (prolyl 4-hydroxylase subunit alpha 1)
- MCTP2 (multiple C2 and transmembrane domain containing 2)
- ACTR2 (actin related protein 2)
- RAB2A (RAB2A, member RAS oncogene family)
- PRRC2C (proline rich coiled-coil 2C)
- TASOR2 (transcription activation suppressor family member 2)
- HSP90AA1 (heat shock protein 90 alpha family class A member 1)
- ARIH1 (ariadne RBR E3 ubiquitin protein ligase 1)
- KIF5B (kinesin family member 5B)
- GLS2 (glutaminase 2)
- TFG (trafficking from ER to golgi regulator)
- SLIT2 (slit guidance ligand 2)
- CLIC4 (CLIC family member 4)
- MED13L (mediator complex subunit 13L)
- PHLDA1 (pleckstrin homology like domain family A member 1)
- NAMPT (nicotinamide phosphoribosyltransferase)
- FTL (ferritin light chain)
- SEPTIN7 (septin 7)
- HIVEP2 (HIVEP zinc finger 2)
- PFN1 (profilin 1)
- RAB5A (RAB5A, member RAS oncogene family)
- RRBP1 (ribosome binding protein 1)
- VEGFA (vascular endothelial growth factor A)
- NFKB1 (nuclear factor kappa B subunit 1)
- DENND4A (DENN domain containing 4A)
- EIF5B (eukaryotic translation initiation factor 5B)
- IL1B (interleukin 1 beta)
- LOX (lysyl oxidase)
- RBPJ (recombination signal binding protein for immunoglobulin kappa J region)
- NUP58 (nucleoporin 58)
- H1-0 (H1.0 linker histone)
- CLINT1 (clathrin interactor 1)
- MMP12 (matrix metallopeptidase 12)
- USP34 (ubiquitin specific peptidase 34)
- ZNF292 (zinc finger protein 292)
- CHSY1 (chondroitin sulfate synthase 1)
- CSNK1A1 (casein kinase 1 alpha 1)
- GBE1 (1,4-alpha-glucan branching enzyme 1)
- MSR1 (macrophage scavenger receptor 1)
- NF1 (neurofibromin 1)
- GFPT1 (glutamine--fructose-6-phosphate transaminase 1)
- UBE2E2 (ubiquitin conjugating enzyme E2 E2)
- ENO1 (enolase 1)
- PPIB (peptidylprolyl isomerase B)
- PTPRG (protein tyrosine phosphatase receptor type G)
- DNAJC1 (DnaJ heat shock protein family (Hsp40) member C1)
- PDIA6 (protein disulfide isomerase family A member 6)
- LOC112694756 (uncharaterized LOC112694756)
- PPDPF (pancreatic progenitor cell differentiation and proliferation factor)
- NBAS (NBAS subunit of NRZ tethering complex)
- SRP54 (signal recognition particle 54)
- TAF1D (TATA-box binding protein associated factor, RNA polymerase I subunit D)
- IARS1 (isoleucyl-tRNA synthetase 1)
- SENP5 (SUMO specific peptidase 5)
- TNNC1 (troponin C1, slow skeletal and cardiac type)
- COG5 (component of oligomeric golgi complex 5)
- GOLT1B (golgi transport 1B)
- LRRFIP1 (LRR binding FLII interacting protein 1)
- TGFBI (transforming growth factor beta induced)
- DEK (DEK proto-oncogene)
- PSME4 (proteasome activator subunit 4)
- PIBF1 (progesterone immunomodulatory binding factor 1)
- MAP2K1 (mitogen-activated protein kinase kinase 1)
- FBXO11 (F-box protein 11)
- AKAP9 (A-kinase anchoring protein 9)
- TOP1 (DNA topoisomerase I)
